Set: MRGPRX4 knockdown 96h A549
Species: Homo sapiens
Database: Enrichr library L1000 Kinase and GPCR Perturbations
Set type: genes differentially expressed after knockdown, knockout, mutation or overexpression of the named gene
Resource: https://clue.io/

Up-regulated or higher (300):
ACADL ACTMAP ADAM3A AGTR2 AKAP12 AKAP13 ALDOC ANKRD34C AR ARAP3 ARL3 ARMC8 ARMH3 ASPSCR1 ASXL1 ATP1A3 ATP5MC1 ATPAF2 B3GALT1 BLCAP BMP8B BPY2 BRD1 BRS3 BRSK2
BTK C14orf93 C1orf50 C2CD2L CADM3 CAMSAP1 CBLL1 CCDC22 CCDC57 CCL27 CCR3 CCT4 CD2BP2 CDADC1 CDHR1 CDHR5 CDK5RAP2 CEP295 CEP97 CHAD CHAF1A CHAT CLINT1 CLSPN CNOT2
COL19A1 CORO2B COX6B1 COX7C CRACDL CRISP2 CSN1S1 CTAGE11P CYLD DARS1 DBP DCC DDO DENND1A DENND2D DHRS11 DHX38 DIAPH2-AS1 DNAH2 DNAH6 DNAH9 DNAJB5 DNAJC17 DNASE1L1 DOCK10
DOT1L DRD3 DTYMK DUX4L8 E2F2 E4F1 EFHC2 ELAC2 EMSY EPB42 EPCIP ETF1 EVI5 EWSR1 FAABTP FAM120A FAM120C FAM186A FBXW4 FLJ21369 FN3K FRYL GAS8-AS1 GJA5 GK2
GNRH1 GPR19 GRIA4 GRID2 GRIK1 GRIK2 GRIP1 GTPBP1 H3C1 H3C6 H4C1 H4C13 HBP1 HCAR3 HCRTR1 HDAC5 HIGD1B HR44 HRH4 HTN1 IFNA14 IFNB1 IKZF3 IL17A IL9R
IRF5 JMJD4 KATNB1 KCND2 KCNG2 KCNJ16 KCNJ8 KHDC4 KIF24 KIF25-AS1 KIF26B KIF3B KIR2DL4 KISS1 KLF1 KLHL1 KLHL11 KPLCE KRT12 LAS1L LCOR LINC01558 LINC02249 LOC1720 LOC220077
LONP2 LOXL3 LPAL2 LRIT1 LRP5 MAB21L1 MAGEC3 MAML1 MAMLD1 MAP2K2 MAPK4 MBL1P MC3R ME3 MGC12488 MGC13053 MGC2752 MIER2 MINAR1 MINDY2 MIR622 MLLT1 MOCOS MPST MSL2
MTMR14 MTRF1L MYG1 MYL4 MYO1C NABP1 NAGA NDUFB8 NDUFS7 NIN NOS1 NPAP1 NPAS3 NR1H3 NTN3 OFD1 OR10H2 OR12D3 OR2B6 OR2J2 OR3A1 OR3A2 OR7C1 OR7C2 OSGIN1
P2RX3 PACS2 PARN PAX4 PDE6B PDX1 PEX6 PFKFB1 PGR PIR PITPNM3 PLEKHO2 PLXNB2 POLI POPDC2 PPIEL PPP1R3D PRKD1 PRKDC PRR5L PSG1 PSG2 PTMA PWP1 RAB40A
RARS2 RASSF2 RAVER2 RBM38 RBMXL2 REPS1 RIOK2 RLF RNF19B RNF38 RNF8 RO60 RPL10 RPL13 RPS15 RREB1 RRP7A RXFP3 S1PR5 SCARB1 SCN8A SH2B1 SH3BP4 SIGLEC8 SIRPA
SLC2A4 SLC35D2 SLC49A3 SMARCAL1 SPAM1 SPATA6L SPSB3 SRRT SSTR5 STK32B SYNM TAS2R1 TAS2R8 TAX1BP1 TBR1 TBX21 TCEA2 TCF20 TEAD3 TGFB1I1 THADA THPO THRB TIGD6 TNNI3K
TOM1 TRAPPC6A TRAV8-3 TSBP1 TTC12 TTC22 TTLL5 TTTY2 UBTD1 USP49 USP53 WARS1 WDR41 WRNIP1 XCL1 XPNPEP1 XPO4 YBX1 ZBTB16 ZFP37 ZNF205-AS1 ZNF257 ZNF460 ZNF484 ZNF549

Down-regulated or lower (300):
AAR2, ABCG4, ACTR1A, ADAM11, ADAMTS7, ADCYAP1, AIRE, AKIP1, ALS2CL, AMELY, ANGPTL4, ANKFY1, ANKRD26, AP1G2, APBA1, APEX2, ARHGAP29, ARHGAP5, ARSD, ASCC1, ASF1B, ATP5PF, ATP6V0B, ATP6V1F, ATP6V1G1,
B3GAT1, B4GALNT1, BAIAP3, BARX2, BBOX1, BCL2, BIRC5, BLNK, BORA, BORCS6, BSN, C11orf58, C5orf22, CAMKV, CAPN9, CARS1, CBX2, CCNC, CCNE1, CD5L, CDKN2A-AS1, CDX1, CELSR3, CENPO, CEP162,
CFAP69, CFL1, CHRNG, CLCN7, CLDN9, CLEC2D, CMKLR1, CNPY2, CNTNAP2, COL6A1, COL7A1, COQ2, CORO1C, CREBL2, CRYGD, CSF1R, CYREN, CYTH1, DCUN1D2, DDB2, DDC, DGCR5, DGKZ, DLC1, DLG3,
DLGAP4, DNAJB12, DNAJC16, DOHH, DSG1, E2F6, ECE1, EFS, EIF4EBP2, ELAVL2, EPB41L1, EPO, EXOC1, FAM182A, FAM66D, FBXO21, FCN3, FGF18, FKSG49, FLJ20712, FOXN1, FUZ, FZD8, G6PD, GATB,
GATC, GDE1, GDF2, GEMIN2, GEMIN7, GET1, GJA1, GJD2, GLP1R, GLS2, GMEB1, GNB1, GNB1L, GNG4, GOLGB1, GP1BB, GRIN2B, GRK2, GTF2F2, GTF3C2, GTPBP3, HADH, HAND1, HGC6.3, HIPK3,
HNF1B, HNRNPK, HOXB3, HOXC13, HOXC5, HR, HS6ST1, HSPA12A, IFNA17, IGH, IL36RN, INPP5J, INPP5K, IQCC, ITGA10, ITGA9, ITGAE, ITGB5, JPH2, KCNA10, KCNAB2, KCNJ6, KIAA0586, KIF15, KIF18B,
KIF5A, KIR2DS5, KRT31, KSR1, LLGL2, LOC441601, LOC79999, LRCH4, LRRC40, LSM3, LUC7L, LYRM1, M6PR, MAGEL2, MAP3K9, MAPRE3, MARCHF6, MBTPS2, MCCC2, MCM10, MED27, MNT, MOGAT2, MPO, MRPL20,
MRPL28, MRPS28, MTHFR, MTRR, MYL10, MYOD1, NALF1, NAPG, NCAPH, NDOR1, NEB, NEURL1, NGB, NKX2-5, NONO, ODZ3, OR1F1, OSBPL7, PART1, PAX3, PDE6D, PDE8A, PHF24, PIGK, PIM1,
PIN4, PKDREJ, PLSCR1, POLG, POM121L9P, PPA1, PRDM1, PRDM16, PROP1, PROSER1, PRPF38B, PRPSAP2, PRRG3, PSMB2, PSMC6, PSPN, PTBP1, PTGES3, PTPRN, QPCTL, R3HCC1L, RANBP6, RANBP9, RASA3, RBM12,
RCAN1, RCE1, REV1, RGSL1, RHPN1-AS1, RNF126P1, RPS23, RPS29, RPS3, RPS4X, RPS6KA4, RPS6KB1, RPS8, RSPH6A, RUNX2, RUSF1, RXRB, S100A3, SCN2B, SEC13, SEMA6B, SH3YL1, SKAP2, SLC12A3, SLC12A4,
SLC1A2, SLC25A40, SLC39A9, SLC44A1, SLC8A2, SLCO2A1, SLCO2B1, SMO, SOX14, SOX15, SOX4, SPART, SPN, SRSF10, SRSF11, STAT2, STOML2, SYNJ1, TAT, TCP10L, TEP1, TEX261, THEM6, TIA1, TIMELESS,
TM7SF3, TM9SF4, TMEM208, TMEM50A, TOP3A, TOP6BL, TRIM17, TUB, TYMS, UBA3, UBE2K, UBE2NL, URI1, USP33, VGF, VPS37B, VSIG10, WNT7A, XBP1, YWHAZ, ZBTB22, ZDHHC6, ZKSCAN8, ZMAT4, ZNF862
